Organism: Homo sapiens
Source: KnockTF
Method: differential expression after knockdown or knockout of a transcription factor or cofactor; direction is not given

Most changed genes, in the source's order (500):
CHAF1B AFG2B LOC100288748 EPS8 TXNDC12 INO80C PLAC9 OR4E2 SERPINF2 RHBDF2 SH2D1B ARRB1 ZNF311 HMGCLL1 TEKT3 TRIM10 TXK GDF11 TEX101 GADD45G LOC100133315 RHOBTB2 KRTAP4-4 ECRG4 CLEC1B
EMX2 ADAP1 COL2A1 GPR174 LIMD2 PTPN22 PRKAR2B CETN4P ASB5 LIPI MATN3 POSTN TMEM223 EFHC2 AQP12B ALKAL2 KCND2 APOC2 GPR35 ZNF254 NCR3 AZGP1 LBP CALML6 FBN3
TULP2 PAGE2B LACRT WFIKKN2 CCR1 ZBTB12 DYDC1 SFRP2 TYRP1 CHCHD6 OLFML2A CROCC ABCC6P1 PAGE4 GPAT2 PRPH2 CDC20B C1orf141 GFI1B TRPV5 CLEC2A LAMB4 PTOV1 ZNF772 NOX3
LAX1 MSMB TASL LOXL1 OTX2 MATK CARD9 FAM171B GLRX3 ROM1 TRIL CDC14C APOBEC3F MOGAT2 PTPN21 SLC6A5 B4GALNT3 SYCE1 ZNF630 CFAP184 LOC253573 ACTL9 SPTBN2 GSTA5 CARD18
NPY5R LSAMP ELOA3P FBN2 MMP16 HPX LYPD4 NCOR2 AKR1D1 TTC23L CNTNAP4 DEFB104A H2BC3 VIPR2 WSCD2 PDP1 IQCF6 RALY PCDHA2 PEX39 WTIP F13A1 IL2RA IMPG1 ZNF347
CATSPERT PSAPL1 TBX1 KRABD2 STXBP5 CCL1 ODF4 SFTA3 ZSCAN12 NEUROG2 CDH20 ZG16 LOC340017 ODF1 ADRA1A OR51B4 SPATA3 GGH CAV1 SH2D3C UBASH3A FBP2 PARD6B FAM184A NXPH1
FOXS1 ZNF615 DDX4 GPR85 ANXA6 ATP6V0A2 TSNARE1 ZNF680 COX6A2 RGS13 FOXI1 NLRP7 KLK5 CCDC140 SPRR1B MEIG1 KRT19 PASK HEY1 PLBD1 PXDN H19 S100A8 KRT19P2 PRM2
SPINK5 SOX2 CAPNS2 PTGR1 NTS VGLL1 MUC20 UOX DHRS9 SOX21 SPEF1 GTSF1 TCEAL7 MMP7 AKAP12 RAMP1 GNG8 AMH GJC1 CLCA2 CLCA4 DEFB134 TIMP2 ST6GALNAC1 ANKRD1
MTMR7 NKAIN2 NLRP11 MICB IVL STC1 SLC47A2 GPR162 NEK4 GJA1 IGFBP2 CYBA ITGA1 PAPSS2 CYB5A CCNJL FABP5 IL15 HSD17B2 ID3 DRAP1 GSTA4 KRT13 MAGEA1 RRAGD
AQP3 PKHD1 H3C1 CFHR3 SLC41A2 LRRC4B SPRR1A ZEB2 ZNF714 SLC17A7 CCDC117 OLFM4 LGALS7 LRRC4C SERPING1 HGFAC ESRG MKRN9P PSCA SERPINB11 ACP5 FN1 IGFALS MPV17L SLC43A2
CEP15 ZMAT4 KRT14 ASPRV1 PROM1 ARRB2 ESM1 GPX7 PI3 HPDL ARHGDIB RBM44 SLC67A1-AS KLHL18 DIP2B KRTCAP3 PIH1D1 LFNG RASGEF1B TSPAN16 XKR9 GREB1 TTK SRPX2 ZNF585A
DNAJA4 RGS10 SLC6A8 POPDC3 CHCT1 BACH1 GALNT6 PAK4 PAX3 SFTA1P C1QC PF4 TRHR CSRP2 ATG2A QPRT BCL2L14 OR51B2 VSNL1 LY96 DSG3 CCN1 CST6 CTSS ERBB3
ADAM8 DDX25 ECM1 TACC1 EXOSC5 ACTL7A LEMD1 LCN2 MAGED1 TOX2 TMEM233 NRN1 CTNNAL1 GIT2 CD86 TNNT3 TSSK2 YPEL4 TNFRSF18 MAFB APOL3 KCNN2 HPCA ARHGAP29 VN1R5
IRX4 MAST2 PCMTD1 PLA2G4A ACOX2 KLC1 DUSP1 KLK9 SPC25 VAV3 ZNF41 LAMA3 CCDC61 THBS4 ASB2 CAPN13 BUB1B ESR1 H2BC21 SLC25A18 BIRC3 CRTAP HAS3 CDCA5 ELAVL2
PRIM1 KLK13 TK1 CARD11 DSC3 PXDNL RGS2 MYO5C CACNA1S ETS1 PTGS2 GATM CRYM GDF15 RRAGB FAM24B SSTR4 CTRC TNFSF11 ATAD1 ISL1 S100A7 TATDN1 CCL21 BCAR3
XAF1 LAMB1 ANKRD2 BST2 FGF17 ANKRD13C-DT TSHZ2 DPH3P1 S100A4 HECTD3 PSRC1 MPPED2 HSD17B11 STARD9 ID1 LGI2 CH25H CENPK FGD1 SLC13A1 MT1X RHOV SLC13A5 CPVL SIPA1L2
USP43 DZIP1L IL33 CHLSN STK17B GPRC6A UGT1A3 WNT7A JAG1 ZMYND12 SULF1 PGM2L1 TCF7L1 LINC03040 MT1G SLC5A3 GNG11 RP9P FOXI2 CFAP90 DNAJC17 PAPLN DUSP23 PRTFDC1 ADAMTS18
THY1 GCLC P2RX1 ZNF341 LST1 HSF5 RFLNB KCNK2 TSPAN4 SPACA5 CCDC69 CYP51A1 SKA2 RAB31 SGCE MYOM1 SLC16A9 SNX29 MOS ETV7 OSBPL10 PLAAT4 KRT16 DBX2 XRCC3
SERPINA11 TYMS DSC2 NCF2 INPP5J PWWP2B BMAL2 FGD4 NHS RHEBL1 BAAT DIRC3 SYT8 YDJC FTCD TNS4 P2RY14 MAK TAC1 MIER2 RCSD1 APLF KCNJ12 IDO1 CLDN3
LYPD5 FABP4 MGAT3 EFHD2 STMN3 CORO6 DOC2B CCL17 NPAS1 S100P MAGI3 CCDC80 BMP7 FFAR2 CCN2 SACK1A TCN1 CA10 FLJ16779 KRT8 LY6D TRIM6 NCAPH CEP57L1 CPNE5

Perturbed factor: ARNT (DataSet_01_315)
